# Cell-essential genes in MDA-MB-436

Organism: Homo sapiens
Source: BioGRID ORCS
Library: Human CRISPR Library v.1.1 (CRISPRn, knockout, Cas9)
Format: Pool, negative selection
Genes scored: 17995
Analysis: BAGEL
Hit criterion: Score.1 (Bayes Factor) > 0.0
Study: Behan FM (2019), PMID 30971826

Genes with a Scaled Bayesian Factor (BF) greater than 0 were identified as fitness genes (hits) for this cell line in this CRISPR screen. The modified BAGEL analysis computed gene-level BFs by the sgRNAs by averaging them instead of summing them. A 5% FDR threshold was used.

Hits (1419):
RASA4B, CIAO3, PPIAL4G, RPL36A, RPL30, POLR2C, SF3B5, RPS21, PSMA7, GTPBP4, RPL18A, EIF1AX, RPS3, UBL5, ELOC, SRSF3, SRP19, SNRPG, SNRPF, SNRPE, SNRPD3, SNRPD1, SNRPA1, SF3B3, SF3A3,
RRN3, RPSA, RPS29, RPS28, RPS23, RPS20, RPS18, RPS15, RPS14, RPL5, RPL38, RPL37A, RPL34, RPL3, RPL21, RPL15, RPL12, RGPD6, RAN, PSMA6, PSMA3, PRPF19, PPIL2, PHF5A, PCNA,
NSF, SNU13, MAD2L1, LSM3, LRR1, HSPA8, EIF4A3, EIF4A1, EEF2, DHDDS, COPB1, CDK1, CDC27, BCL2L2-PABPN1, ACTR10, DYNC1I2, PSMB3, AARS1, RPS15A, NCBP1, PRPF38A, DTL, SF3B6, PHB2, TUBB,
HSPA9, POLR2L, BANF1, PSMB6, H2BC15, DHFR, ANAPC10, POLR3A, HMGCS1, SEC61A1, DARS1, RPL13, NOP58, EIF3B, POLD1, NPIPA5, ARCN1, AURKB, POLR2A, COPS2, WDR33, IDH3A, GYPE, ABCE1, RRM1,
RPS19, RBMX, LUC7L3, NEDD8, UBE2I, LSM7, NCBP2, CHMP2A, RPS11, RPS12, TOP2A, RPL27A, PSMD11, HINFP, NARS1, RPA1, CDT1, POLR2F, WEE1, KARS1, CDC5L, COPB2, UPF2, PDCD7, CDC45,
DYNLRB1, RBM39, XAB2, PHB1, WDR43, VCP, SARS1, POLR2B, DBR1, TCP1, MAT2A, SF1, ORC6, SNW1, CCNK, LTO1, PSMA2, CCT6A, MAK16, GINS1, SAR1A, LSM2, KIN, ISCU, SART3,
H2BC7, EIF2B5, FBXO5, COPS5, KIF23, NAA50, SPC25, SRSF2, PRELID3B, RPL19, DTYMK, POLR3B, SKAP2, CHEK1, TSG101, THOC2, SMC4, QARS1, SACM1L, NUDT21, H2BC9, EIF2B2, KIF11, RPA3, COPS6,
IARS1, RPL23, RPS16, EIF3D, PCYT1A, TTC1, SEM1, CSE1L, PUF60, FAIM, RPS7, RPLP1, CRNKL1, NIP7, EXOSC9, RPL11, RPS4X, CCT8, NOP56, ACTL6A, HAUS1, CKAP5, PSMD12, CDC23, RPL10A,
TICRR, WDR1, RPL7, RPL17, HNRNPK, TMED10, RPS27A, CTDP1, SMU1, PSMD6, SRSF7, NUP133, CDC16, INTS6, LSM5, PSMD3, IMP3, RPL13A, CLP1, PSMD2, FAU, CCT4, CWC22, CTCF, ZNF69,
KAT8, PSMC4, FDX2, MPHOSPH10, COPG1, PFDN6, TANGO6, DEFB114, RPL7L1, RANGAP1, CENPE, SKP1, H2BC3, ERH, UBA52, SNRNP35, CPSF6, BUB3, PMF1-BGLAP, POLA2, NUBP1, RARS1, ANAPC1, SEC61G, RPL32,
INTS9, CDK11A, RPS8, SRP54, PAFAH1B1, MCM2, SNRPD2, PLK1, MFAP1, DUT, TNPO3, CPSF3, SNRNP200, LSM4, RPL6, PSMB5, RPS5, LARS1, ARIH1, MARS1, NEDD1, NPLOC4, RFC3, RUVBL2, DDX56,
EXOSC2, SF3B4, AQR, CNOT3, DKC1, U2AF1, GTF2E2, ALYREF, CAPZB, SYF2, CHMP7, MCM3AP, FARSB, TM9SF3, INTS11, SPC24, EXOSC6, TYMS, EIF3A, NUP93, BCAS2, POLR2E, SPDL1, RPS6, POLR2H,
PREB, EIF2B4, GNL3, RAC1, RBX1, POLR1C, RPL18, EFTUD2, MED6, MCM7, TUBG1, TRAPPC3, PRELID1, SKIC8, PMF1, BRF2, RPL35A, DENR, H2BC21, TOP1, RFC5, POLR1F, AHCTF1, NUTF2, U2SURP,
RPL27, FAM86B1, SNUPN, RBM17, SF3A2, WDR48, AFG3L2, PSMB4, RPAP1, RAD17, DDX10, SF3A1, VPS28, ATP6V0C, TBC1D3F, MT1E, SLC25A3, SOD1, COX7B, DAD1, ESPL1, CDC7, TUBB4B, RBM25, CLNS1A,
EIF2S3, LYRM4, RSL24D1, NOL7, TTC27, TUT1, GARS1, YKT6, POLD2, CRCP, UBTF, IGBP1, CARS1, CDK9, RPL26, PABPN1, DHX8, POLD3, RPLP2, ENY2, RPL8, INTS2, GTF3C2, NOL11, COPA,
PSMC6, ARHGAP11A, SDE2, MCM5, PPWD1, PSMB7, SRSF1, HNRNPL, EIF4E, GINS2, PKM, RRP9, UBE2C, LCE1E, LTV1, EIF3E, GTF2B, DDX18, RABGGTB, USP39, DHX15, TARS1, SNRNP25, ISY1, POLR2D,
CHAF1A, DHX16, NRF1, KPNB1, CDC6, PRAMEF6, EEF1A1, PSMA4, WDR46, XRCC5, PSMD14, EPRS1, RUVBL1, TOMM20, ACO2, KIF18A, NDUFC2-KCTD14, SNRNP27, IPO11, DHX35, WDR3, PSMC1, COX17, SAP30BP, POLR2G,
UQCRQ, SPCS3, NUF2, VPS25, RPL4, RPS9, DDB1, DPH3, CCT2, NIFK, TSR2, ATP5PB, RPL31, EIF2B3, H2AC14, EXOSC7, VIRMA, DIMT1, YARS1, RBBP6, MRPL48, CENPN, VARS1, KCTD9, PSMA5,
ATP2A2, PDPK1, TRAPPC11, RHEB, SRRT, SRSF11, LAS1L, TUBA1C, PLGLB2, LRRC37A3, NOL6, WARS1, HAUS5, SUPT5H, RPL36, AKIRIN2, PSMA1, INTS7, PWP2, MDN1, NUP153, KANSL2, EIF4G1, PRPF31, LAMTOR3,
ZPR1, USP17L5, GPKOW, FNTA, DDOST, WDR74, PDCD11, GPN1, TFDP1, AAMP, MYC, RPA2, ATP5F1D, XRN2, MFN2, CCT3, NRDE2, NAPG, GRPEL1, RRM2, PFDN5, UBR4, HEATR1, GSPT1, TXNL4A,
GTF2A1, SMC2, HMHB1, AMY1B, GPS1, PPIL4, PGAM4, KRR1, MEPCE, POLR2K, TUBGCP4, RIOK1, ABT1, RPS24, NUP85, CPSF2, RPL14, UFD1, POP1, CENPM, SUPT16H, SENP6, COPS4, PGAM1, PAM16,
INTS4, SNRPB, YBX1, COPE, WDR75, CTNNBL1, PRPF8, TOPBP1, H2BC11, PSMB1, TMA7, PAK1IP1, ATP6V1A, ANKLE2, PSMD7, NHLRC2, PHAX, RACGAP1, RSL1D1, CENPK, CDC123, EIF6, ZBTB35, RPS13, TARDBP,
SLU7, YJU2, RINT1, USP1, CDC20, CENPC, DDX54, TMSB4Y, ATP6V1C1, NAPA, LEMD2, BUD13, CDK12, SCFD1, DHX36, DDX23, DHFR2, GEMIN8, PTPN11, ATP5MG, U2AF2, SPCS2, PRC1, NOL9, RAE1,
RPLP0, KRTAP4-11, SYMPK, ATP6V1E1, EIF2S1, RNF20, FNTB, DDX47, URI1, EXOSC8, PRMT1, NAT10, PPP1CB, RNF113A, DDX20, PSMG4, ATP6V1G1, SKP2, NUP98, HMGCR, CHMP6, ALG2, SMG1, EIF3I, HAUS3,
NUP160, TPT1, POLR3E, RCC1, LONP1, BCLAF1, BIRC5, BRF1, HAUS2, CCT7, GTF3C4, GINS4, RNMT, PDRG1, H3C13, BUD31, ATP5F1C, CHERP, UBA1, DEXI, GPATCH1, DDX21, TOMM22, DCTN5, MTREX,
ACTB, ETF1, XPO1, RPF2, HAUS4, SRRM1, DNAJA1, COPS8, MLST8, ARF4, DCTN2, TIMM23, SRP9, KRTAP5-6, COPZ1, ABCB7, SS18L2, MED28, UTP11, PLRG1, PCID2, ANAPC4, ABCF1, SNRNP70, PRPF38B,
NOC2L, ESS2, SIN3A, EIF3F, USP9X, MYBBP1A, TRAPPC2, BRD4, DYNC1H1, UBB, SEC13, ATP1A1, NSA2, GNL3L, RTF2, PES1, ATP6V1D, TFIP11, DHX37, RPL35, EXOSC3, TAF1A, ANAPC5, TUBGCP3, YJU2B,
SMNDC1, SF3B2, HCFC1, GGPS1, SMARCA5, ERCC3, MCM6, SUPT6H, CHCHD4, RBM14, GBF1, WDR12, DCTN6, POMP, LSG1, CDC42, DDX52, EIF2B1, POLR3K, SNF8, ZRANB2, GMPS, ATP5F1A, NCAPG, PPP1R8,
UTP15, XRCC6, TRAPPC8, MRPL50, RRP15, FARSA, RRS1, NLE1, CCR5, CYCS, WAC, RPL24, H2AC17, ZNHIT2, PRPF18, WDR25, TERF1, HAUS6, SNRNP48, MIS12, UBE2M, NGDN, ZMAT5, CUL1, POLR3F,
CTR9, PGD, ATP6V0D1, DDX6, TIMM9, ELOB, DLD, UPF1, HNRNPC, NUP214, SEH1L, GOLGA8M, INTS8, PPP2R1A, EIF3G, FBL, ANAPC2, RACK1, SDAD1, PPP1R12A, EIF5B, YAE1, NMD3, ZCCHC9, DDX46,
MED30, UQCRB, DDX49, CIAO2B, NCAPD2, RGS13, MICOS10, POLE, MRPL47, THOC3, CDC73, DHX9, DAP3, RBM48, SBNO1, PPP1R7, KCMF1, SKA1, PSMB2, H2BC8, OPA1, PSMG3, TTI1, RFC4, INTS3,
GTF2H3, DHX38, CDC37, GUK1, H2AC16, FAM32A, TOP3A, TMEM183A, TAF13, HDAC3, BANP, RAD1, IMP4, ALG1, ZNF207, CENPW, GTF3C1, VPS37A, CCNB1, MED7, 729574, TPX2, RRP12, GNL2, RFC2,
CIP2A, CEBPZ, MED22, GEMIN7, SFPQ, IFNA21, CHAF1B, EIF1AD, IPPK, RPL7A, ELP3, USPL1, ALG11, PIGY, VDAC1, ELAC2, LINC02910, MCRS1, H2BC13, ELP5, HTATSF1, EXOSC4, SMAGP, PPP3R1, ARL2,
ADAM21, PGGT1B, PRKRA, AATF, GINS3, YRDC, RASA4, UBAP1, VPS4A, THOC5, PRPF6, MTBP, PDCL2, LGALS9C, RNPC3, ORC5, ATP5PD, TXN, CDCA8, BDP1, UTP20, SUPV3L1, TBCA, GMPPB, USP8,
ZNF407, ZBTB11, DSN1, TTI2, EIF5A, DIS3, ATP6V1B2, TAS2R43, INTS1, H2AC15, MRPS25, VPS18, GFM1, PKMYT1, MRPS21, BMI1, USP37, RIOK2, CSTF3, SLC39A7, EIF3CL, NUCLEOLIN, ZNF714, EIF2S2, CNOT7,
UGT2B15, WDR70, NELFE, MTRF1, KRTAP9-4, LIMS4, NDUFB9, OGDH, MRPS10, ELP4, PSMC3, GET1, SGO1, CFL1, SRPRA, PSMD1, IER3IP1, MED11, GTF2F2, DDX5, RTRAF, NFYB, MMS19, H2BC4, EIF3M,
PISD, TLK2, AGAP6, XAGE3, CCDC68, WDR18, MED14, TEX10, NDOR1, PNPT1, MCM10, PELO, ARF3, PCBP1, SKA3, TOMM40, DONSON, CLASRP, CD86, H2BC6, MCM4, TCEAL7, TXNL4B, GEMIN5, TIMM13,
LIN52, FCGR1BP, SMS, SSX3, CIMAP3, NDUFS5, ZNF706, MCTS1, TUBGCP6, NFS1, PRDX3, CIAPIN1, TRIAP1, RAD21, POP4, H3C14, MRPL34, TEFM, RBMXL1, UTP25, SLC9B1, SRCAP, XPNPEP3, POP7, HAUS8,
FNBP4, CACTIN, RNGTT, PPAN, TRNT1, MRTO4, NKAP, GML, RPF1, NSL1, MVK, HPR, YEATS4, TFAM, DNAJA3, UBE2H, METTL14, MFN1, TRMT112, ERCC6-PGBD3, PPP1CA, NOPCHAP1, RAMAC, PFN1, CLSPN,
TP53RK, IL18, TTC4, NDC80, POTEJ, ZCRB1, PFDN1, RPAP3, GNE, MRPS33, SSRP1, TINF2, DNTTIP2, GTF2A2, MRPL45, ZNF143, HSPE1, SSU72, CAD, MRPL44, RNPS1, TIMM44, IFT81, PNISR, CDK7,
HIKESHI, AK6, RPS10, FAM91A1, CFAP20, NT5DC1, ALG10, ATR, PAF1, SF3B1, EXOSC5, SRSF10, DNM2, WDR36, RPP38, ATP5PF, UQCRFS1, CFC1, PRAMEF22, CFHR3, DDX59, VCY, GFER, NOP16, ZNF559,
ALG10B, NOP2, DSTN, TRAPPC1, RPS25, CINP, CMC1, ERCC2, MLX, GPR171, DNAJC8, YY1, UBE2Q2, CMAS, RBBP5, SAMM50, POLR1H, UCHL5, MRPS28, NELFA, KNL1, KCNH5, ACTR6, GTF2H2, UNC79,
FCF1, GRB2, UBE2D3, TAC4, GGTLC2, BUD23, BUB1B, ELP6, VEZF1, H2BC5, DBF4, GEMIN4, ZNF382, NUP205, PPIE, TAF6, PRIM1, WDHD1, ZNF335, MCM3, CYP4F11, UBE2N, AZI2, LSM6, ACAT2,
PPP1R10, NUP43, MAEA, MTOR, ACTR8, PPAT, NCF1, RBM26, KANSL1, ACTR2, NUMA1, BIRC2, ZUP1, PCP4L1, NUP58, CCAR1, KRTAP19-6, NELFB, SUGP1, ELOF1, SHOC2, MRPL21, NPAT, RNF2, MAX,
SPDYE1, POM121C, DNAJC9, VPS26A, CD276, RPTOR, TSR1, ALDOA, METTL16, ARHGAP11B, HGF, CCNC, OGT, CSNK2B, EFL1, FTSJ3, ANP32A, H2BC12, CCNA2, RPAP2, RTF1, EIF3C, ATL2, SPOUT1, TAS2R5,
SKA2, MED17, KRTAP5-11, POP5, ELL, ARPP19, MRPL46, MRPL43, RNF145, FSAF1, SON, DAP, LCE2C, NRAS, MED27, ELP2, BYSL, PFDN2, NOL10, ZNG1C, LEO1, SRP68, PPP6R3, DNAJC17, NXF1,
RPP21, MBD3L3, CXCL10, CIAO1, GTPBP10, GAPDH, PPIL1, TMOD3, SUMO2, TM9SF2, H2AC20, CFAP298, EXOSC1, ATXN10, EGF, TRRAP, C1D, NUP62, TBCD, KDM5B, HSCB, TTC19, EIF5, PRPF40A, TXNDC9,
UTP18, RCL1, RRAGC, SLC25A33, CCT5, PSMD13, RRAGA, GOSR2, SART1, POLR2I, POLRMT, CCDC59, DMXL2, STYX, HNRNPA2B1, PPP1R11, H2AC18, PPA2, UTP6, TAF1C, MASTL, ATP6V1F, ARL4A, EEF1G, STAM,
LAMTOR1, ACAT1, NUFIP1, NOC4L, HAUS7, RFPL4A, NOP10, GPBP1L1, UMPS, ZNF830, GET3, CETN3, AIRIM, SMG6, COX4I1, TELO2, IST1, EWSR1, EIF4G2, TTC5, GTF2H1, USP5, KRTAP5-10, AP1S2, MRPL10,
SSB, TIMELESS, FAAP24, ZNF91, ARHGEF5, SLC7A6OS, LYPLA1, UGT1A9, NUS1, YIPF5, SPRTN, TAF10, MEIOC, WDR93, HIGD2A, SUDS3, SLC38A2, SNAPC3, ZNF83, TMEM167A, CCT6B, CHPT1, PDP2, NUP107, H3-4,
MTIF2, FAM47B, OLA1, KRTAP5-1, HNRNPA1, UBA6, FAM3B, RABGGTA, RPP40, COG8, ISY1-RAB43, ENTPD5, YWHAZ, ZNF98, MTG1, ISG20L2, ENTPD7, STX18, SREK1IP1, CYP2C9, BIRC8, C6orf89, SMARCE1, FAR2, TRAPPC5,
RPL10, MRPL17, ZNF729, POLR1B, UBE2L3, MRPL35, IARS2, CRIPTO, PRP4K, CEP350, LCE2D, MAD2L2, ESF1, POTEG, ZNG1A, UXT, HIGD1A, BPNT2, MRPL14, SRBD1, TMED2, UTP23, ZC3H18, MRPL41, TAF12,
RUMY4, STX5, HARS1, PLK4, NEMP2, SNX25, CFHR1, RAP1B, RPP14, INCENP, EIF3J, SERINC1, CCDC90B, PSMG1, GRPEL2, CCDC43, KRTAP4-8, PCNP, MEMO1, TBL3, THAP1, PLEKHM1, ANKRD36, DNMT1, PTPN23,
NVL, APOBEC4, FOXM1, MRPS11, DMAC2, SAE1, MRPS34, RABL2A, ZSCAN4, RPRD1A, KRT8, BSPH1, DAZL, RBBP8, RBM42, RBM27, POLR3G, ZNF285, TRMT11, VHL, RTN4IP1, EAPP, PDCD5, UQCRC2, PSMD4,
PDAP1, TONSL, NAA15, NRBP1, PRR14L, HUWE1, PDE3B, IFT46, NCOA4, RPL23A, TCOF1, CSNK2A1, CCDC66, MRPS35, EGR2, DYNLT5, LSMEM1, SDHB, PRKAG1, CENPL, TCEANC2, CC2D2B, AKTIP, NRBF2, ERCC6L,
BMS1, C1GALT1, HMGA1, POLR1E, PYURF, DMAP1, ZNF839, GTF2H2C, TPR, CLCC1, RANBP2, RMP24, MDGA2, RDM1, CHMP3, COX6C, CRYZL1, FOXO3, TIMM10, NUMB, IKBKG, TFB2M, PSMC2, MIMS1, GBE1,
XRN1, PSMG2, CWF19L2, FCER1A, IFITM3, ADSL, MIF4GD, DNAJC10, MANF, SMC5, NAA38, MRPL28, MOCS2, IFRD1, NAE1, SAP18, TMEM242, TAAR1, DCTN3

Cells: MDA-MB-436 (Mammary Gland Tumor Cell Line)
Setup: Timecourse, 14 Days
Phenotype: cell proliferation
